Organism: Homo sapiens
Source: Enrichr library LINCS L1000 Chem Pert
Set type: genes differentially expressed after treatment with a drug or compound
Resource: https://clue.io/

Up-regulated or higher (93):
- CDKN2A (cyclin dependent kinase inhibitor 2A)
- NAXD (NAD(P)HX dehydratase)
- ZNF586 (zinc finger protein 586)
- HLA-DRA (major histocompatibility complex, class II, DR alpha)
- SRCAP (Snf2 related CREBBP activator protein)
- CRISP1 (cysteine rich secretory protein 1)
- GP9 (glycoprotein IX platelet)
- KCND2 (potassium voltage-gated channel subfamily D member 2)
- AP1S2 (adaptor related protein complex 1 subunit sigma 2)
- ACRV1 (acrosomal vesicle protein 1)
- DR1 (down-regulator of transcription 1)
- BAP1 (BRCA1 associated deubiquitinase 1)
- DPT (dermatopontin)
- AVEN (apoptosis and caspase activation inhibitor)
- TCP11L1 (t-complex 11 like 1)
- PAGR1 (PAXIP1 associated glutamate rich protein 1)
- NEU2 (neuraminidase 2)
- SPP1 (secreted phosphoprotein 1)
- GADD45A (growth arrest and DNA damage inducible alpha)
- DST (dystonin)
- CACNA1D (calcium voltage-gated channel subunit alpha1 D)
- FAM174C (family with sequence similarity 174 member C)
- NFIB (nuclear factor I B)
- COPZ2 (coat protein complex I subunit zeta 2)
- MARS1 (methionyl-tRNA synthetase 1)
- PLPBP (pyridoxal phosphate binding protein)
- TLL2 (tolloid like 2)
- GNAQ (G protein subunit alpha q)
- FEZ2 (fasciculation and elongation protein zeta 2)
- APOE (apolipoprotein E)
- DHRS12 (dehydrogenase/reductase 12)
- ACAT2 (acetyl-CoA acetyltransferase 2)
- CORO1A (coronin 1A)
- EDA (ectodysplasin A)
- SLC5A6 (solute carrier family 5 member 6)
- BCL7C (BAF chromatin remodeling complex subunit BCL7C)
- CDC14B (cell division cycle 14B)
- COPS7B (COP9 signalosome subunit 7B)
- NOTCH1 (notch receptor 1)
- HDAC6 (histone deacetylase 6)
- BCL6 (BCL6 transcription repressor)
- PMEPA1 (prostate transmembrane protein, androgen induced 1)
- KLHL35 (kelch like family member 35)
- ARSD (arylsulfatase D)
- CRH (corticotropin releasing hormone)
- ENPP1 (ectonucleotide pyrophosphatase/phosphodiesterase 1)
- CA12 (carbonic anhydrase 12)
- AP1S1 (adaptor related protein complex 1 subunit sigma 1)
- OGFRL1 (opioid growth factor receptor like 1)
- CA4 (carbonic anhydrase 4)
- APMAP (adipocyte plasma membrane associated protein)
- FAM53C (family with sequence similarity 53 member C)
- AK2 (adenylate kinase 2)
- ADIPOR1 (adiponectin receptor 1)
- TMEM97 (transmembrane protein 97)
- BHMT2 (betaine--homocysteine S-methyltransferase 2)
- ARID1A (AT-rich interaction domain 1A)
- EI24 (EI24 autophagy associated transmembrane protein)
- ARHGAP28 (Rho GTPase activating protein 28)
- CA5BP1 (carbonic anhydrase 5B pseudogene 1)
- CCND2 (cyclin D2)
- ADD3 (adducin 3)
- CEACAM1 (CEA cell adhesion molecule 1)
- STAMBP (STAM binding protein)
- ZWINT (ZW10 interacting kinetochore protein)
- DSG2 (desmoglein 2)
- RASA1 (RAS p21 protein activator 1)
- CCKBR (cholecystokinin B receptor)
- CDK16 (cyclin dependent kinase 16)
- COPS8 (COP9 signalosome subunit 8)
- BRCA2 (BRCA2 DNA repair associated)
- LIN7A (lin-7 cell polarity scaffold A)
- NR2E3 (nuclear receptor subfamily 2 group E member 3)
- PNP (purine nucleoside phosphorylase)
- VCAM1 (vascular cell adhesion molecule 1)
- ZNF816 (zinc finger protein 816)
- CLDN18 (claudin 18)
- CDK1 (cyclin dependent kinase 1)
- LAMA3 (laminin subunit alpha 3)
- REX1BD (required for excision 1-B domain containing)
- NOP14-AS1 (NOP14 antisense RNA 1)
- UBE2C (ubiquitin conjugating enzyme E2 C)
- PTPRC (protein tyrosine phosphatase receptor type C)
- APBB2 (amyloid beta precursor protein binding family B member 2)
- ATP6AP2 (ATPase H+ transporting accessory protein 2)
- NOX4 (NADPH oxidase 4)
- ARHGEF18 (Rho/Rac guanine nucleotide exchange factor 18)
- BMP15 (bone morphogenetic protein 15)
- CCND1 (cyclin D1)
- TMEM230 (transmembrane protein 230)
- CALU (calumenin)
- CLCN7 (Cl-/H+ antiporter 7)
- GSC2 (goosecoid homeobox 2)

Down-regulated or lower (112):
BHLHE40, EAF2, EED, ADD3, DAXX, POLD4, CROCCP3, CLCNKB, CD6, IMPG1, FZD1, TUBB6, BCKDK, MMP2, KDELR2, COL10A1, NALF2, KNL1, CDKL5, MTCL1, DMAC2L, CYP2A7P1, SMAD3, ZNF93, DSP,
ZYX, DICER1, CAPRIN1, AARS1, ASGR1, ASMT, OXSM, S100A13, DVL2, DBP, ZC2HC1C, ADGRE5, GPR161, ACSBG1, OXCT1, BLK, FBLN1, APEH, ART3, CDKN1C, SLC25A46, DCK, CGREF1, SH3BP5, ARHGAP25,
ATP9A, TRAPPC6A, MYBL2, MYO1F, TMCO1, CDK5RAP3, RFX5, FDFT1, LINC01565, HLA-DMA, TCERG1, AP1M2, PPAN, FBLN2, ZZEF1, ATP5MG, GRIN1, BMP5, TOP2A, ELK4, MAPKAPK2, FOXD2, ILK, VPS72, CTNND1,
MYL9, AASDHPPT, AMD1, EIF1, LINC00574, BBIP1, IFNA14, CNOT6, ZRSR2, RPN1, NUP133, EVI2B, CACNG2, FAM149B1, ALG12, BCL2L10, ELF4, HBB, CYP1A1, AURKA, DPF2, ARHGAP33, CRIPT, ATP2A3, CENPM,
DHRS2, STAT5B, B3GALT1, RECK, HROB, FOSL1, COMMD4, LYRM1, DENR, SCRN1, ERLIN1, ACTR5

Gene set: CPD003 PC3 24H-trichostatin a-10.0
